Gene set: LJP005 A375 24H-PF-431396-1.11
Species: Homo sapiens
Database: Enrichr library LINCS L1000 Chem Pert
Set type: genes differentially expressed after treatment with a drug or compound
Resource: https://clue.io/

Up-regulated or higher (63):
ASS1, GDF15, CDKN1A, STOM, SCGB2A2, GAS6, COL1A2, FN1, THBS1, GREM1, RGS4, OPHN1, FABP4, TWF1, PRUNE2, TFPI2, DIO1, RPS27L, H2BC12, DHRS7, RRAGC, ATF3, LUM, CRABP2, HLA-DRA,
HLA-DRB1, TRIM22, VAT1, SERPINB5, TIMP3, CCN2, NT5E, HPGD, GSN, CCNG1, EMP1, DDB2, CALD1, PLEKHM1, DDAH1, OLFM4, CAV1, PLAT, KRT14, GRB7, TMEM47, CEMIP, CD74, FZD6, VPS28,
SPON2, FHL1, FOLR1, KRT15, CIAO3, ISG15, IL1B, TAGLN, PLCB4, NPDC1, MX1, COL1A1, HLA-DPA1

Down-regulated or lower (31):
WFDC2, EMG1, ASCL1, IL1R2, ITPR1, CXCL13, OPN3, PDSS1, FOLR1, RAB20, EXOSC4, S100P, TF, C2CD2, CLDN10, SLC16A3, HSPA14, IGHD, CLU, CHMP6, KYNU, ANP32E, GRWD1, CP, CYCS,
RGS2, POLE2, SLPI, MCM10, MLLT11, CHST2
